Organism: Mus musculus
Source: Enrichr library Gene Perturbations from GEO
Set type: genes differentially expressed after knockdown, knockout, mutation or overexpression of the named gene
Resource: http://www.ncbi.nlm.nih.gov/geo/

Up-regulated or higher (261):
0710001D07Rik, 1110032F04Rik, 2900052N01Rik, 3110039M20Rik, 4930429F24Rik, 4930505N22Rik, 9130024F11Rik, 9330109K16Rik, 9630005C17Rik, A330001L22Rik, Abca7, Ackr4, Actn1, Adam6b, Adgra1, Agtr1a, AI844685, Ak5, Ak8, Angpt1, Aqp1, Arhgap36, Astn2, AU014876, AU015536,
B230209E15Rik, Baiap3, Bambi, BB086117, Bbs12, BC068157, Bdnf, Bhlhe22, Blnk, C1ql3, C77649, C77798, Ca10, Cadps2, Calcr, Calml4, Camk1g, Cartpt, Cbln1, Cbln2, Cbln4, Ccdc136, Cckbr, Ccn2, Celsr1,
Cfap90, Cldnd2, Clic6, Cma1, Cmbl, Cnih3, Cntn3, Cntnap4, Col8a2, Colec12, Copz2, Cplx3, Cpne2, Crabp2, Crh, Crhbp, Csgalnact1, Cxcl13, Cyp26b1, Cyp4f15, D630033A02Rik, Dct, Degs2, Dguok, Dlk1,
Doc2a, Drc1, Dydc2, Dynlrb2, Ecrg4, Ecscr, Efna4, Efr3a, Ehd4, Elavl4, En2, Eno1, Epop, Epyc, Eva1a, F5, Fbxo17, Fcna, Fgf21, Fhod3, Folr1, Foxd2, Frzb, Fthl17a, Fxyd6,
Fxyd7, Gabra5, Gabra6, Galnt9, Gbgt1, Glo1, Gm12264, GM19550, Gm6756, Gm7536, Gng2, Gng4, Gpr101, Gpr173, Gpx8, Grin3a, H2-Q6, H2-Q7, H2-T11-ps, Haus3, Hes3, Hs3st2, Hspa1a, Hspb3, Ifi27l2a,
Ifi35, Ifi44, Ifih1, Ifit1bl1, Igf2, Igfbp2, Il12rb2, Inmt, Ipcef1, Irag2, Irgm2, Irx1, Irx3, Islr, Itga7, Kcnc2, Kcne2, Kcng4, Kcnj13, Kcnj3, Kl, Klra3, Krt25, Krt71, Krtap6-3,
LHFP, LOC664787, Lrfn2, Lrrc36, Ltbp2, Map3k6, Matn2, Medag, Mfsd2a, Mkx, Mrap2, Myo1h, Necab3, Neurod1, Neurod6, Nnat, Nostrin, Nptx1, Nr4a2, Nrn1, Ntrk1, Nts, Nwd2, Oaf, Ogn,
Olfm1, Olfm2, Osmr, Otof, Otx2, Pde1a, Pde5a, Phgdh, Plin4, Plpp4, Ccn3, Ppm1e, Ppp1r3g, Prr16, Prr32, Prss12, Prss23, Ptpn22, Ptpn3, Rag2, Ramp3, Rasal1, Rasl10a, Rbks, Rbm11,
Rbp1, Rgs19, Rhpn2, Cck, Rnf183, Rprm, Rsph14, Rspo2, Rtn4rl2, Sash3, Satb2, Scube2, Serinc2, Sh2d6, Slc13a4, Slc17a6, Slc17a7, Slc1a6, Slc22a4, Slc26a4, Slc4a11, Slc4a5, Slc6a20a, Slc7a11, Slitrk3,
Sod3, Sostdc1, Sox17, Sox18, Spdye4a, Sstr1, Stx1a, Sulf1, Sult1a1, Sult2b1, Syt13, Tac2, Tacr1, Tbr1, Tekt5, Tia1, Tll1, Tmem132d, Tmem163, Tmem178, Tmem212, Tmem74, Tnr, Trhde, Trp53tg5,
Ttr, Tubb2a, Unc5d, Vip, Vsnl1, Vxn, Wfdc2, Wnt9a, Rad51, Zbtb16, Zfp389

Down-regulated or lower (339):
GM19858, 3110080E11Rik, Csnk2a1, 6330417A16Rik, 5330406M23Rik, 9230108I15Rik, C80258, 5330431K02Rik, Hypk, D930050J11, Sgk2, C030004M13Rik, Pllp, LOC100505087, AU018740, Naa40, Myef2, Corin, Chka, Crim1, GM19773, Ninl, 1500032P08Rik, Crabp1, Sdc4,
4833428M15Rik, SIGLEC5, Pipox, Cldn23, Kcnj2, 5330423I11Rik, B230214O09Rik, 9530057J20Rik, Zer1, GM20021, 130004C03, A630081D01Rik, E430010N07Rik, Arrdc2, LOC102639841, D2Ertd612e, C78692, Retsat, 6720477C19Rik, A930035E12RIK, AA407881, GM19729, Dgki, Ints6l, B830012L14Rik,
LOC552904, A230061C15Rik, B930025B16Rik, Nkx2-2, Taf15, BC051142, Tmem278, Reln, Snhg3, 9630021D06RIK, Snrnp70, 1700019M22Rik, Npas2, Rbm25, Zbed6, Zfp879, Atp8b1, Trmt13, Amotl2, Map1b, Tenm2, D5Ertd579e, E330037M01Rik, Crtam, 9130002K18Rik,
A830091E24, Mecr, D330040H18Rik, LOC100503146, Fam163a, D430030G11Rik, Snord89, Cyth4, 2810455B08Rik, 8030448K23Rik, Iqcf4, AU023762, Malat1, Slc12a2, Spag9, Grm3, A130012E19Rik, Arpc2, D1Ertd564e, Opalin, Gpr158, Ddx4, D930017J03Rik, BC046401, Slc16a6,
A430081F14RIK, C430003N24Rik, D10Ertd638e, Rel, Egr2, Dnah11, Ptk7, Clpx, C81608, D530037H12Rik, Meg3, Zfp101, 9930031P18Rik, 9330177L23RIK, Bach2, E330018D03RIK, A930033C23Rik, Robo2, Srrm2, Agpat1, D530017H19Rik, Aoc1l2, Dnah6, 4633401B06Rik, C130090I23Rik,
Klk6, 2900092D14Rik, Prcc, C77673, Ugt8a, 9630010G10Rik, Gpat2, Junb, AU019559, Dhdh, Dlgap2, Jmjd1c, Erbin, D10Ertd709e, 2310008B10Rik, Sox8, Spr, 2900097C17RIK, Gjb1, BB045044, Rgs9, Gprin3, A330076H08Rik, Ggcx, Gadd45g,
5930436O19Rik, Zbed5-ps, 5830469G19Rik, S1pr5, 3100002H09Rik, 1700121N20Rik, 9130022E09, Dnajb14, 2610202C22Rik, Foxp1, D11Ertd80e, A530079E22Rik, Npas4, Ust, A430108E01RIK, Fos, Micall1, Schip1, Xlr3b, 1700047M11Rik, Sec14l5, 6720407P12Rik, Ovgp1, Gabrg2, AW555355,
Rian, LOC100503214, Zfp458, BC028789, D17Ertd165e, Rorb, E030016H06Rik, 9030419F21Rik, Speer8-ps1, 6430501K19Rik, Sesn3, A230058F20Rik, 4933411D12Rik, 3830408D07Rik, Prr18, Lpar1, Nr4a1, Vsig10, Ppfibp2, 1700110I01Rik, C85445, 6530403G13Rik, 5830443J22Rik, GM19512, Serpinb1b,
8030445P17Rik, A730073F16RIK, Neat1, Xlr4c, LOC100505026, 6330510M09Rik, Rbm39, Stk25, 9030425P06Rik, 6330418B08Rik, Rgs5, 2310039F13Rik, G530011O06Rik, Slc75a1, Gm19313, BB166591, Zfp941, AU021025, Dlx6os2, Mog, Mix23, LOC548102, Snord47, D2Ertd640e, Mctp1,
5730458M16Rik, Snca, C230066G23Rik, 5230400M03Rik, 6030451C04Rik, Gm6860, Ryr1, 5830427D02RIK, LOC100047957, AL023051, Gm15535, 1110006E14RIK, Luc7l3, A830010M09Rik, Mageb16, Birc2, D11Ertd717e, Clk4, Gm15527, A630057N01Rik, Zfp626, Chrm4, D2Ertd93e, 2610319H10Rik, Slc6a1,
Ccno, Hbb-b1, 2310035P21Rik, Dep1, Srgap1, Cripto, Snhg11, 9130413E14Rik, Enpp6, 2610028L16Rik, AI481207, Prpf38b, C130057M05Rik, Gm19710, Rpia, Hook1, AI131651, A130001G05Rik, 2610306M01Rik, 7030407O06Rik, 1700029F12Rik, 2610027H17Rik, Cntn5, Mag, Wnk1,
Dusp1, Cdk17, Gm13238, Ark2n, C030005K15Rik, BB211804, Fus, Mid1, 4930406D14Rik, Ldoc1, Samd12, Gpr37, 2900092N22Rik, B230354O11Rik, 5830407P18Rik, C130015C19, AA415038, Dusp18, AA409368, C80256, C030007I01Rik, Trim41, Ftx, Rtn4, Sptbn1,
4632427E13Rik, AA409587, Hba-a1, A230103L15Rik, A930004J17Rik, LOC624295, 1700072H12Rik, 9530059O14Rik, LOC552906, Catspere2, Hmgb1, Otub1, 6430537I21Rik, B430203I24Rik, 5730433K22Rik, Plekhh1, Arc, 6330415B21Rik, 6720462K09Rik, Fnbp4, C230011H18Rik, Zswim6, Sdr39u1, A130004G11Rik, 5330428N10Rik,
Pde8a, Cox7c, Klk8, Ninj2, AI314760, Mir138-2, AI195470, Abhd18, Gm2590, Anxa4, GM19576, E330022O07, Tnfrsf12a, 5930405F01Rik

Set: Snca KO mouse GSE19534 sample 472
Study: GSE19534
